Gene set: PMID:20976225, PMID:19228925] NK-specific Genes PMID15789058,
Species: Homo sapiens
Database: Enrichr library HDSigDB Human 2021
Study: PMID:20976225, PMID:19228925, PMID:15789058
Set type: gene signatures collected for Huntington's disease research
Resource: https://www.hdinhd.org/

Genes (86):
- ADAMTS1 (ADAM metallopeptidase with thrombospondin type 1 motif 1)
- ADGRG1 (adhesion G protein-coupled receptor G1)
- AKR1C1 (aldo-keto reductase family 1 member C1)
- AKR1C2 (aldo-keto reductase family 1 member C2)
- AKR1C3 (aldo-keto reductase family 1 member C3)
- AKR1C4 (aldo-keto reductase family 1 member C4)
- ARK2C (arkadia (RNF111) C-terminal like ring finger ubiquitin ligase 2C)
- ASCL2 (achaete-scute family bHLH transcription factor 2)
- B3GAT1 (beta-1,3-glucuronyltransferase 1)
- BNC2 (basonuclin zinc finger protein 2)
- CCL18 (C-C motif chemokine ligand 18)
- CCL3 (C-C motif chemokine ligand 3)
- CCL3L1 (C-C motif chemokine ligand 3 like 1)
- CCL3L3 (C-C motif chemokine ligand 3 like 3)
- CCL4 (C-C motif chemokine ligand 4)
- CCL4L1 (C-C motif chemokine ligand 4 like 1)
- CCL4L2 (C-C motif chemokine ligand 4 like 2)
- CD160 (CD160 molecule)
- CD244 (CD244 molecule)
- CD247 (CD247 molecule)
- CHST12 (carbohydrate sulfotransferase 12)
- CLIC3 (CLIC family member 3)
- CMKLR1 (chemerin chemokine-like receptor 1)
- COL13A1 (collagen type XIII alpha 1 chain)
- COLQ (collagen like tail subunit of asymmetric acetylcholinesterase)
- CX3CR1 (C-X3-C motif chemokine receptor 1)
- FASLG (Fas ligand)
- FEZ1 (fasciculation and elongation protein zeta 1)
- GK5 (glycerol kinase 5)
- GZMB (granzyme B)
- GZMH (granzyme H)
- HOPX (HOP homeobox)
- IGFBP7 (insulin like growth factor binding protein 7)
- IL12RB2 (interleukin 12 receptor subunit beta 2)
- IL2RB (interleukin 2 receptor subunit beta)
- IVNS1ABP (influenza virus NS1A binding protein)
- KIR2DL1 (killer cell immunoglobulin like receptor, two Ig domains and long cytoplasmic tail 1)
- KIR2DL2 (killer cell immunoglobulin like receptor, two Ig domains and long cytoplasmic tail 2)
- KIR2DL3 (killer cell immunoglobulin like receptor, two Ig domains and long cytoplasmic tail 3)
- KIR2DL4 (killer cell immunoglobulin like receptor, two Ig domains and long cytoplasmic tail 4)
- KIR2DL5A (killer cell immunoglobulin like receptor, two Ig domains and long cytoplasmic tail 5A)
- KIR2DL5B (killer cell immunoglobulin like receptor, two Ig domains and long cytoplasmic tail 5B)
- KIR2DP1 (killer cell immunoglobulin like receptor, two Ig domains pseudogene 1)
- KIR2DS1 (killer cell immunoglobulin like receptor, two Ig domains and short cytoplasmic tail 1)
- KIR2DS2 (killer cell immunoglobulin like receptor, two Ig domains and short cytoplasmic tail 2)
- KIR2DS3 (killer cell immunoglobulin like receptor, two Ig domains and short cytoplasmic tail 3)
- KIR2DS4 (killer cell immunoglobulin like receptor, two Ig domains and short cytoplasmic tail 4 (gene/pseudogene))
- KIR2DS5 (killer cell immunoglobulin like receptor, two Ig domains and short cytoplasmic tail 5)
- KIR3DL1 (killer cell immunoglobulin like receptor, three Ig domains and long cytoplasmic tail 1)
- KIR3DL2 (killer cell immunoglobulin like receptor, three Ig domains and long cytoplasmic tail 2)
- KIR3DL3 (killer cell immunoglobulin like receptor, three Ig domains and long cytoplasmic tail 3)
- KIR3DP1 (killer cell immunoglobulin like receptor, three Ig domains pseudogene 1)
- KIR3DS1 (killer cell immunoglobulin like receptor, three Ig domains and short cytoplasmic tail 1)
- KLRB1 (killer cell lectin like receptor B1)
- KLRC1 (killer cell lectin like receptor C1)
- KLRC4 (killer cell lectin like receptor C4)
- KLRD1 (killer cell lectin like receptor D1)
- LAIR1 (leukocyte associated immunoglobulin like receptor 1)
- LAIR2 (leukocyte associated immunoglobulin like receptor 2)
- LDB2 (LIM domain binding 2)
- LIM2 (lens intrinsic membrane protein 2)
- LINGO2 (leucine rich repeat and Ig domain containing 2)
- MYOM2 (myomesin 2)
- NCAM1 (neural cell adhesion molecule 1)
- NCR1 (natural cytotoxicity triggering receptor 1)
- NMUR1 (neuromedin U receptor 1)
- OSBPL5 (oxysterol binding protein like 5)
- PDGFD (platelet derived growth factor D)
- PDGFRB (platelet derived growth factor receptor beta)
- PDZD4 (PDZ domain containing 4)
- PLEKHF1 (pleckstrin homology and FYVE domain containing 1)
- PRF1 (perforin 1)
- PRSS23 (serine protease 23)
- PTGDR (prostaglandin D2 receptor)
- PTGDS (prostaglandin D2 synthase)
- S1PR5 (sphingosine-1-phosphate receptor 5)
- SGSM1 (small G protein signaling modulator 1)
- SH2D1B (SH2 domain containing 1B)
- SPON2 (spondin 2)
- SPTSSB (serine palmitoyltransferase small subunit B)
- TGFBR1 (transforming growth factor beta receptor 1)
- TKTL1 (transketolase like 1)
- TSPOAP1 (TSPO associated protein 1)
- TTC38 (tetratricopeptide repeat domain 38)
- YPEL1 (yippee like 1)
- ZBTB16 (zinc finger and BTB domain containing 16)
